Organism: Mus musculus
Source: Enrichr library HDSigDB Mouse 2021
Set type: gene signatures collected for Huntington's disease research
Resource: https://www.hdinhd.org/

Genes (977):
Aak1 Abat Abcc5 Abi1 Abi2 Ablim1 Aco2 Acot7 Acsl3 Actb Actg1 Actr10 Actr2 Adam22 Adcy1 Adcyap1r1 Add1 Aff4 Agtpbp1 Ahcyl1 Ahi1 Akap11 Akap6 Akap9 Akr1a1
Alcam Aldoa Aldoc Amph Ank2 Ank3 Ankrd12 Ankrd17 Ankrd46 Anks1b Ap1s2 Ap2a2 Ap2m1 Ap3m2 Apbb1 Apc Aplp1 Aplp2 App Appbp2 Araf Arf1 Arf3 Arf4 Arglu1
Arhgap21 Arhgap26 Arhgap5 Arhgef12 Arhgef7 Arhgef9 Arid4a Arid4b Arih1 Arl6ip1 Arl6ip5 Arl8b Arnt2 Arpc2 Arpp19 Arpp21 Ash1l Asns Astn1 Atf2 Atp1a1 Atp1a2 Atp1a3 Atp1b1 Atp1b2
Atp2a2 Atp2b1 Atp2b2 Atp2c1 Atp5pb Atp6ap1 Atp6ap2 Atp6v0a1 Atp6v0b Atp6v0d1 Atp6v0e2 Atp6v1a Atp6v1b2 Atp6v1c1 Atp6v1d Atp6v1e1 Atp6v1f Atp6v1g1 Atp6v1h Atp8a1 Atp9a Atrn Atrx Atxn10 Atxn7l3b
Azin1 B4gat1 Basp1 Bcat1 Bcl11a Bclaf1 Bex1 Birc6 Blcap Bmerb1 Bmpr2 Bnip3l Bpnt2 Bptf Braf Brwd1 Bsn Bzw1 Cab39 Cacna1e Cacna2d1 Cacnb4 Cacybp Cadm1 Cadm2
Cadps Calb2 Calm1 Calm2 Calm3 Calr Camk2b Camk2d Camk2n1 Camk4 Camsap2 Camta1 Cand1 Canx Cap2 Caprin1 Capza2 Cbx5 Ccdc88a Cck Ccnd2 Ccnh Ccni Cct2 Cct3
Cct5 Cct6a Cct7 Cct8 Cd200 Cd47 Cd81 Cdc42 Cdc42bpa Cdc42se2 Cdc50a Cdh13 Cdk14 Cdkl5 Cds2 Celf1 Celf2 Celf4 Cfap36 Cfl1 Chgb Chl1 Chmp5 Chn1 Chordc1
Cit Ckap5 Ckb Clasp2 Clcn3 Clip1 Clip3 Clk1 Clstn1 Cltc Clu Cnbp Cnr1 Cnrip1 Cntn1 Cntnap2 Copa Copg1 Cox4i1 Cox6a1 Cox6c Cox7a2 Cox7b Cox7c Coxfa4
Cpe Cpeb4 Cplx1 Cplx2 Cpsf6 Cryzl1 Csde1 Csl Csmd1 Csnk1a1 Csrnp3 Cst3 Ctnnb1 Ctnnd2 Ctsb Cx3cl1 Cycs Cyfip2 Cyria Daam1 Dazap2 Dclk1 Dcun1d4 Dcx Ddah1
Ddx1 Ddx17 Ddx3x Ddx3y Ddx5 Ddx6 Dgkb Disp2 Dkk3 Dld Dlg2 Dlgap1 Dmd Dmtf1 Dmtn Dmxl2 Dnaja1 Dnaja2 Dnajb14 Dnajc5 Dnajc6 Dner Dnm1l Dnm3 Dpysl2
Dstn Dync1h1 Dync1i1 Dync1i2 Dynll1 Dynll2 Dynlt3 Dzip3 Edil3 Eef1a1 Eef1b2 Eef2 Efr3a Egr1 Eid1 Eif1 Eif1ax Eif3a Eif4a2 Eif4b Eif4e Eif4g2 Eif4g3 Eif4h Eif5
Elavl2 Elavl4 Enah Enc1 Eno1b Eno2 Enpp5 Ensa Epha4 Epm2aip1 Eps15 Erbb4 Erc1 Erc2 Etnk1 Ewsr1 Fam168a Fam171b Fbxw7 Fez1 Fgf12 Fgf14 Fhl1 Fkbp1a Fkbp3
Flrt2 Fnbp1l Fos Foxp1 Frrs1l Fry Fth1 Fto Fubp1 Fus Fut9 Fxyd6 G3bp2 Gaa Gabarapl1 Gabarapl2 Gabbr2 Gabra1 Gabra4 Gabrb2 Gabrb3 Gabrg2 Gad1 Gad2 Gap43
Gapdhrt2 Gas5 Gas7 Gcc2 Gdap1 Gdi1 Gdi2 Ghitm Glg1 Glrb Gls Glul Gmfb Gnai1 Gnao1 Gnaq Gnb1 Gng2 Gnl3l Golgb1 Golm2 Got1 Gpbp1 Gpm6a Gpm6b
Gpr22 Gprasp1 Gprasp2 Gria1 Gria2 Gria3 Gria4 Grin2a Grin2b Grm5 Gsk3b Gtf2i Gucy1b1 Hdgfl3 Hectd1 Hectd4 Herc1 Higd1a Hint1 Hipk1 Hivep2 Hmgb1 Hmgcr Hmgcs1 Hnrnpa1
Hnrnpa2b1 Hnrnpa3 Hnrnpc Hnrnpdl Hnrnph1 Hnrnpk Hnrnpr Hnrnpu Hp1bp3 Hsbp1 Hsp90aa1 Hsp90ab1 Hsp90b1 Hspa12a Hspa4l Hspa5 Hspa8 Hspa9 Hspd1 Hsph1 Huwe1 Id2 Idh3b Ids Impact
Ina Inpp5f Ipo9 Itfg1 Itm2b Itpr1 Jak1 Jmjd1c Kalrn Kcnh7 Kcnma1 Kcnq1ot1 Kcnq3 Kidins220 Kif1a Kif1b Kif21a Kif3a Kif5a Kif5c Kifap3 Kit Kmt2a Kmt2c Kmt2e
Ktn1 Lamp5 Lancl1 Larp1 Ldha Ldhb Lgi1 Lmo3 Lonrf2 Lpgat1 Lrrc4c Lrrc7 Lsamp Luc7l3 Macf1 Maged1 Magee1 Malat1 Man1a2 Map1a Map1b Map1lc3b Map2 Map4 Map7d2
Map9 Mapk1 Mapk10 Mapre2 Mapt Marchf6 Marcks Matr3 Mbnl2 Mdh1 Mdh2 Mef2a Mef2c Meg3 Mff Mgst3 Mia3 Miat Mib1 Mllt11 Morf4l1 Morf4l2 Mphosph8 Mrfap1 Mrtfb
Msmo1 mt-Co1 mt-Cytb mt-Nd1 mt-Nd2 mt-Nd4 mt-Nd5 mt-Nd6 Mtch1 Mtpn Mtss1 Mturn Mycbp2 Myh10 Myl12b Myl6 Myo5a Myt1l Naca Nalcn Nap1l1 Nap1l2 Nap1l5 Napb Napg
Nav3 Nbea Ncald Ncam1 Ncan Nckap1 Ncoa1 Ncor1 Ndfip1 Ndn Ndrg3 Ndrg4 Ndufa1 Ndufa10 Ndufa5 Ndufb9 Ndufs1 Ndufs2 Necab1 Necap1 Nedd4 Nedd8 Nefl Negr1 Nell2
Nemf Nf1 Nfasc Nfib Nktr Nlgn1 Npepps Npm1 Nptn Npy Nrcam Nrep Nrip3 Nrn1 Nrsn1 Nrxn1 Nrxn3 Nsd1 Nsd3 Nsf Ntm Ntrk2 Ntrk3 Nucks1 Nucleolin
Nudt3 Nxf1 Oaz1 Ociad1 Oga Ogdh Ogt Ola1 Olfm1 Omg Opcml Osbpl1a Oxct1 Oxr1 Pafah1b1 Pafah1b2 Paip2 Pak1 Pak3 Pam Park7 Parm1 Pbp2 Pbx1 Pcdh10
Pcdh7 Pcdh9 Pclo Pcmt1 Pcsk2 Pde2a Pde4dip Pdha1 Pdha2 Pdp1 Pds5b Peg3 Pfkm Pfkp Pfn2 Pgk1 Pgm2l1 Pgrmc1 Phactr1 Phip Pi4ka Pik3r1 Pja1 Pja2 Pkm
Pkp4 Plcb1 Pld3 Plekha1 Plekhb2 Plk2 Plp1 Plppr4 Pls3 Pnisr Ppa1 Ppfia2 Ppia Ppig Ppm1a Ppm1e Ppm1k Ppp1cb Ppp1r12a Ppp1r9a Ppp2ca Ppp2r1a Ppp2r2b Ppp3ca Ppp3cb
Ppp3r1 Ppt1 Prdx2 Prepl Prkacb Prkar1a Prkar1b Prkca Prkcb Prkce Prnp Prrc2c Prune2 Psap Psd3 Psip1 Psma5 Psmb1 Psmc2 Psmc5 Psmc6 Psmd1 Psmd2 Ptbp2 Pten
Ptma Ptn Ptp4a2 Ptprd Ptprf Ptprn Ptprs Ptprz1 Pum2 Pura Purb R3hdm1 Rab11a Rab14 Rab18 Rab2a Rab3a Rab3c Rab6a Rab6b Rabgap1l Rac1 Rack1 Rad21 Ralgapa1
Ran Ranbp2 Rap1gds1 Rasa1 Rasgrf1 Rb1cc1 Rbbp6 Rbfox2 Rbm25 Rbm39 Rbm5 Rcan2 Rcn2 Reep1 Reep5 Reln Reps2 Rev3l Rgs4 Rnf11 Rnf14 Robo2 Rock2 Rpl14 Rpl15
Rpl19 Rpl21 Rpl23 Rpl3 Rpl4 Rpl5 Rpl6 Rpl7 Rpl8 Rpl9 Rps11 Rps14 Rps16 Rps24 Rps25 Rps3 Rps4x Rps5 Rps6 Rps9 Rrp1 Rsrc2 Rsrp1 Rtn1 Rtn3
Rtn4 Rufy3 Runx1t1 Ryr2 Ryr3 Samd8 Sar1b Saraf Satb1 Sbno1 Scamp1 Scg2 Scg3 Scg5 Scn1a Scn2a Scn3b Scn8a Scrn1 Sdcbp Sdha Sec62 Selenow Septin11 Septin3
Septin7 Serbp1 Serinc1 Serinc3 Serpini1 Set Setd5 Sf3b1 Sf3b2 Sfpq Sgip1 Sh3bgrl Sh3gl2 Sipa1l1 Skp1 Slc12a5 Slc1a2 Slc1a3 Slc22a17 Slc24a2 Slc25a12 Slc25a3 Slc25a4 Slc25a5 Slc2a13
Slc2a3 Slc35f1 Slc38a1 Slc38a2 Slc39a10 Slc4a10 Slc4a8 Slc5a3 Slc6a1 Slc9a6 Slitrk4 Sltm Smarca2 Smg1 Snap25 Snap91 Snca Snhg11 Snrpn Snx10 Snx27 Sod1 Son Sorbs2 Sorl1
Sort1 Spag9 Sparcl1 Spcs1 Spin1 Spock1 Spock3 Spop Sptan1 Sptbn1 Sqstm1 Srek1 Srgap3 Srp14 Srpk2 Srrm1 Srrm2 Srsf11 Srsf2 Srsf3 Srsf5 Srsf6 Srsf7 Ssb Ssbp2
Ssr1 Sst St13 St8sia3 Stmn1 Stmn2 Stmn3 Strbp Stx12 Stx7 Stxbp1 Stxbp5 Sub1 Sucla2 Sugt1 Sult4a1 Sumo1 Sv2a Sv2b Syn1 Syn2 Syne1 Syngr1 Syngr3 Synj1
Synpr Syt1 Syt11 Syt4 Tacc1 Tagln3 Tanc2 Taok1 Tardbp Tax1bp1 Tcaf1 Tcf25 Tcf4 Tcp1 Tecr Tgoln2 Thy1 Tia1 Tial1 Timp2 Tm9sf2 Tmbim6 Tmem106b Tmem130 Tmem132b
Tmem178b Tmem59 Tmod2 Tmsb4x Tmx4 Tnik Tnks Tnks2 Tnrc6a Tomm20 Top2b Tpi1 Tpt1 Tra2b Trim2 Trim37 Trim44 Trim9 Trip12 Tro Tsc22d1 Tsn Tspan3 Tspan7 Tspyl1
Tspyl4 Ttc3 Ttll7 Tub Tuba1a Tuba1b Tubb2a Tubb2b Tubb3 Tubb4b Tug1 Tulp4 U2surp Uba1 Ubb Ubc Ube2b Ube2d3 Ube2h Ube3a Ubl3 Ubqln1 Ubr3 Ubr4 Ubr5
Uchl1 Unc80 Uqcrb Uqcrc1 Uqcrc2 Uqcrh Usp11 Usp22 Usp24 Usp34 Usp7 Usp9x Usp9y Vamp2 Vapa Vdac1 Vdac2 Vdac3 Vip Vmp1 Vps35 Vps41 Vsnl1 Vstm2a Vxn
Wac Wasf1 Wbp2 Wdfy3 Wdr26 Wdr47 Wnk1 Wsb1 Ylpm1 Ypel5 Ywhab Ywhae Ywhag Ywhah Ywhaq Ywhaz Zbtb38 Zc3h13 Zcchc12 Zeb2 Zfand5 Zfr Zmynd11 Zmynd8 Zranb2
Zwint Zyg11b

Set: Top Neuron-Expressed Genes In Humans And Mice PMID29892006
Study: PMID:29892006
